Organism: Homo sapiens
Source: Harmonizome dataset LINCS L1000 CMAP Signatures of Differentially Expressed Genes for Small Molecules
Set type: small molecule perturbation
Association: gene-small molecule associations by differential expression of gene following small molecule perturbation
Measurement: gene expression by L1000 assay

Increased expression (53):
- DAB2 (DAB adaptor protein 2)
- YWHAZ (tyrosine 3-monooxygenase/tryptophan 5-monooxygenase activation protein zeta)
- 1060P11.3
- CLEC2B (C-type lectin domain family 2 member B)
- CLIC4 (CLIC family member 4)
- TXNL4B (thioredoxin like 4B)
- NEAT1 (nuclear paraspeckle assembly transcript 1)
- WIPI1 (WD repeat domain, phosphoinositide interacting 1)
- CHMP1B (charged multivesicular body protein 1B)
- MAPRE2 (microtubule associated protein RP/EB family member 2)
- ARMCX1 (armadillo repeat containing X-linked 1)
- TMSB15A (thymosin beta 15A)
- BRD8 (bromodomain containing 8)
- HOXA5 (homeobox A5)
- NPC2 (NPC intracellular cholesterol transporter 2)
- MEF2C (myocyte enhancer factor 2C)
- KLHDC2 (kelch domain containing 2)
- CDK19 (cyclin dependent kinase 19)
- CDKN1B (cyclin dependent kinase inhibitor 1B)
- SKAP2 (src kinase associated phosphoprotein 2)
- H2AC6 (H2A clustered histone 6)
- CITED2 (Cbp/p300 interacting transactivator with ED-rich tail 2)
- RB1CC1 (RB1 inducible coiled-coil 1)
- BLNK (B cell linker)
- HBP1 (HMG-box transcription factor 1)
- UBE2B (ubiquitin conjugating enzyme E2 B)
- VAMP1 (vesicle associated membrane protein 1)
- CAMK2N1 (calcium/calmodulin dependent protein kinase II inhibitor 1)
- BNIP3L (BCL2 interacting protein 3 like)
- HSD17B11 (hydroxysteroid 17-beta dehydrogenase 11)
- ENPP2 (ectonucleotide pyrophosphatase/phosphodiesterase 2)
- MAP1LC3B (microtubule associated protein 1 light chain 3 beta)
- H2BC5 (H2B clustered histone 5)
- JUND (JunD proto-oncogene, AP-1 transcription factor subunit)
- H2BC12 (H2B clustered histone 12)
- HNMT (histamine N-methyltransferase)
- MXI1 (MAX interactor 1, dimerization protein)
- H1-2 (H1.2 linker histone, cluster member)
- CCNG2 (cyclin G2)
- SELENOP (selenoprotein P)
- SQSTM1 (sequestosome 1)
- RSRP1 (arginine and serine rich protein 1)
- ERBB3 (erb-b2 receptor tyrosine kinase 3)
- NEFH (neurofilament heavy chain)
- CIRBP (cold inducible RNA binding protein)
- CAV2 (caveolin 2)
- KLHL24 (kelch like family member 24)
- MTUS1 (microtubule associated scaffold protein 1)
- GNB5 (G protein subunit beta 5)
- HOPX (HOP homeobox)
- H1-0 (H1.0 linker histone)
- SLC7A11 (solute carrier family 7 member 11)
- H2BC12L (H2B clustered histone 12 like)

Decreased expression (37):
CD14, CDC25A, CKAP4, CTPS1, DDX10, DKC1, DPH2, FABP5, FAM216A, FHL2, FOSL1, GRPEL1, GRWD1, HBEGF, LTF, MYC, NOLC1, NOP16, NXT1, PLBD1, PNO1, POSTN, PPIF, PPRC1, PRMT1,
RGS2, S100A8, SFRP1, SLC39A14, SORD, SRPRB, STEAP3, TCN1, TFF3, TMEM109, TMEM176A, TRIM14

Set: BRD-K97365803_-666_HT29_6.0_h_10.0_um
